Organism: Homo sapiens
Source: Harmonizome dataset NIBR DRUG-seq U2OS MoA Box Gene Expression Profiles
Set type: drug perturbation
Association: gene-drug perturbation associations by differential expression of gene following drug perturbation
Measurement: gene expression by RNA-seq

Increased expression (1):
- NT5DC2 (5'-nucleotidase domain containing 2)

Set: AD-23-AN14_0.01uM
Dose=0.01uM, Tranilast, Urate Transporter 1 (URAT1) Inhibitors;Indoleamine 2,3-dioxygenase Activators;IFN-gamma Production Inhibitors;IL-2 Production Inhibitors;TNF-alpha Production Inhibitors;IL-10 Production Enhancers;IL-4 Modulators;Signal Transduction Modulators targeting HEXB, IDO1, TRPV2, SLC22A12 (Novartis, 5282230)
Link: https://pubchem.ncbi.nlm.nih.gov/compound/5282230
